Organism: Homo sapiens
Source: Enrichr library LINCS L1000 Chem Pert
Set type: genes differentially expressed after treatment with a drug or compound
Resource: https://clue.io/

Up-regulated or higher (41):
- DUSP6 (dual specificity phosphatase 6)
- TJAP1 (tight junction associated protein 1)
- WNT7A (Wnt family member 7A)
- POLR2I (RNA polymerase II subunit I)
- ATP6V0E1 (ATPase H+ transporting V0 subunit e1)
- PPP2R5D (protein phosphatase 2 regulatory subunit B'delta)
- HUNK (hormonally up-regulated Neu-associated kinase)
- ADAM28 (ADAM metallopeptidase domain 28)
- YME1L1 (YME1 like 1 ATPase)
- ITGA2B (integrin subunit alpha 2b)
- CDC14B (cell division cycle 14B)
- CHM (CHM Rab escort protein)
- CWH43 (cell wall biogenesis 43 C-terminal homolog)
- CHAC1 (ChaC glutathione specific gamma-glutamylcyclotransferase 1)
- ARID4B (AT-rich interaction domain 4B)
- DBP (D-box binding PAR bZIP transcription factor)
- PGAM1 (phosphoglycerate mutase 1)
- PCLAF (PCNA clamp associated factor)
- PPP1R14B (protein phosphatase 1 regulatory inhibitor subunit 14B)
- INTS9 (integrator complex subunit 9)
- RPS6KB1 (ribosomal protein S6 kinase B1)
- HUS1 (HUS1 checkpoint clamp component)
- YRDC (yrdC N6-threonylcarbamoyltransferase domain containing)
- PSORS1C2 (psoriasis susceptibility 1 candidate 2)
- AFF1 (ALF transcription elongation factor 1)
- ZNF10 (zinc finger protein 10)
- ACAA2 (acetyl-CoA acyltransferase 2)
- ITGA4 (integrin subunit alpha 4)
- MBNL1 (muscleblind like splicing regulator 1)
- TBC1D1 (TBC1 domain family member 1)
- IGF1R (insulin like growth factor 1 receptor)
- INF2 (inverted formin 2)
- NCR1 (natural cytotoxicity triggering receptor 1)
- XK (X-linked Kx blood group antigen, Kell and VPS13A binding protein)
- CES2 (carboxylesterase 2)
- TXNRD1 (thioredoxin reductase 1)
- HYAL4 (hyaluronidase 4)
- DTL (denticleless E3 ubiquitin protein ligase adapter)
- PSMD10 (proteasome 26S subunit, non-ATPase 10)
- ITGA5 (integrin subunit alpha 5)
- EXOSC4 (exosome component 4)

Down-regulated or lower (18):
ARHGAP15, ADRB3, CDK19, LINC00574, DNPH1, KDSR, ARHGAP35, BMP2K, AMZ2, BGN, GGA2, FAM120A, ASMT, GOLPH3L, CROCC, SZRD1, ADCK2, AHNAK

Gene set: CPC019 A375 6H-BRD-K95842463-10.0
